# FOXP3 OE SW780 HUMAN GSE81157 RNASEQ UP

Organism: Homo sapiens
Source: ChEA3 benchmark signatures
Content: genes that go up after a single transcription factor is knocked out, knocked down or overexpressed (GEO study)

Genes (356):
SET, DIAPH1, HECTD1, LRRC8A, KITLG, HNRNPD, H2AX, BZW1, BLCAP, TUSC3, MT-ND1, ITGA3, CAPNS1, NPC2, FEN1, PLXNB2, STT3A, PTMA, YAP1, HNRNPF, MT-ND3, S100A2, MTHFD1, FAM120A, SMC1A,
HNRNPK, MYOF, HIGD1A, SEPTIN9, CADM1, DHFR, KPNB1, ZDHHC20, APLP2, NAP1L1, DYNC1H1, KRT8, BHLHE41, RTN3, MEST, YWHAZ, ARHGEF12, ST14, UBC, ARF6, SLC16A5, SRPRA, ZNF664, ATAD2, FBLN1,
TMX1, GNPNAT1, DDX5, PPIF, CAPN1, PHLDB1, ALDH1A3, CD63, ACTN4, TACC3, HSPD1, LY6D, SEPTIN6, RHOA, HYOU1, PTMS, MT-ND5, SOX13, PARP1, ACSL3, EMC10, ALDH1L1, GLUL, PADI3, TNFAIP2,
TXN, LIMCH1, TK1, AHNAK, DIO2, DCAF7, IPO5, DHX15, NT5E, SURF4, SNRNP200, MYBL2, SRP9, ERH, NDFIP2, TGM2, ZMIZ1, NCBP1, DYNC2I2, SUCNR1, DDX3X, MAL2, TMEM123, ARF3, RPN1,
SYPL1, PDHA1, PEG10, FAM111B, MYEOV, ATP5MG, SDHD, FTL, SLC20A1, TSPAN1, NCAPD2, CAND1, EIF1AX, PAICS, AP2M1, SH3BGRL3, QSOX1, CLU, PDIA4, ANP32B, CYP2S1, TCEA1P2, SMC4, GPX2, CYRIB,
STT3B, FLNA, H2AZ1, CTNND1, DEK, HSP90B1, PPP1R12B, AGR2, ACTB, NFE2L3, CANT1, RPL41, SEC16A, S100A6, EEF1A1, LGALS3BP, HMGB2, TCEAL9, SLC25A6, RNASE12, GNAS, GOLM1, FOXP3, ARHGAP29, PYGL,
EPB41L1, SCNN1A, GNG10, CMTM6, LPXN, TMED2, THEM6, SPINT2, PRPS2, ADAM9, HSP90AA1, DHX9, MBNL1, MT-CO1, FLNB, CTNNA1, SUPT16H, TAF15, CALM1, U2AF2, HSPA5, MT-ATP6, LMNB1, NIBAN2, PKP2,
WDR1, KIF5B, PCNA, SLITRK6, COL12A1, RBBP7, ATF4, ANXA8, LYPLA1, ACTG1, MT-CO2, MT-CYB, HNRNPH1, NHERF1, UPK3B, ANXA8L1, S100A13, DOCK9, MCM4, TIMP3, S100A4, SPCS3, H3-3B, TMEM64, NUCKS1,
EMP1, MLEC, NSD2, PTBP3, CSE1L, S100P, CST4, SLBP, MTRNR2L12, MUC2, SORL1, TARDBP, DUSP6, RPN2, ALDH3A1, G6PD, EVPL, KTN1, NAA50, NME2, ASPH, UBR7, HNRNPUL1, CEACAM6, FXYD3,
UNC13D, ARFGEF1, CLTC, CNIH1, LIMA1, EIF5, CCNG1, TMBIM6, TM9SF2, DYNLL2, CST1, PFN2, ST13, MALL, HMGB1, BCL2L1, MUC20, LUC7L3, NECTIN1, ANLN, PRKAR1A, F2RL1, CTSD, PLEC, PRKDC,
RPL7A, MTND2P28, TMPO, DDB1, ELF3, NCOR2, KRT80, P4HB, ARHGAP35, LASP1, GPRC5A, MT-CO3, DDX17, MAPRE1, MMP14, MTRNR2L8, CANX, EPAS1, LAMA5, CYCS, FABP4, TXNRD1, RXRA, STK24, ATP2A2,
DHRS2, FAT1, TMSB4X, MT-ND2, RAB14, KRT18, HUWE1, ARHGDIB, SLC22A5, PCBP2, PGRMC1, LDHB, NIN, CLDN4, MCM6, MCM7, MCM5, PAPOLA, CREBZF, VASP, SUMO2, PLEKHA6, MATR3, CDK2, ITGB4,
SEC23A, SRSF5, RNF213, MT-ND4, MDM2, MTATP6P1, COTL1, DAG1, CALM3, HNRNPA2B1, TFRC, HSPH1, MKI67, ID1, PLXNA2, TJP2, UBQLN1, F2R, ARCN1, MYH9, VCL, PPL, GSR, RPS25, VIPR1,
BCAP31, TUBB4B, CORO1C, TOP1, GANAB, RAD21, TRAM1, TWF1, CTNNAL1, RBM25, YWHAB, HSPA8, INF2, SPAG9, HMGN2, EIF2S3, PTGES, SLC12A2, SLC25A16, CDC42BPB, ICMT, PTGES3, PLAT, FDFT1, PNN,
CYP2B6, UNG, PSCA, BCL9L, TMED10, SLC71A2
